Organism: Homo sapiens
Source: Enrichr library SysMyo Muscle Gene Sets
Set type: genes differentially expressed in disease samples or models against controls
Resource: http://sys-myo.rhcloud.com/

Up-regulated or higher (179):
A2M, A2M-AS1, AC025171.1, ADGRF5, ANKRA2, ANXA1, ANXA4, APLNR, APOC1, AQP1, ARL10, ARMCX2, ASAP2, ASB3, ASPN, BST2, C1orf115, C1orf54, C2orf68, CAPN6, CAV1, CAVIN1, CAVIN2, CBFA2T2, CBR1,
CCDC80, CCNG1, CD302, CD81, CD93, CDRT15L2, CDS2, CLN8, COL1A1, COL1A2, COL3A1, COL4A1, COL4A2, COL4A3, COL4A4, COL5A1, COL5A2, COL6A6, COLEC12, CRTAP, CSGALNACT1, CTB-31O20.2, CTHRC1, CTNND1, CTSK,
CYB5D2, CYFIP1, DDN, DDR2, DPYSL2, EDNRA, EDNRB, EIF2AK3, ENPP2, FAM110B, FAM8A1, FAP, FBXO34, FCER1A, FMO2, GATAD1, GJC1, GLOD4, GLT8D1, GNG11, GON7, GPM6B, GSTK1, GTF3C2, GUCY1A1,
GUSB, HACD1, HACD3, HEATR5B, HSPB6, IFI27, IFT20, IGF1, IGF2, IGFBP4, ISCA1, ITPR1-DT, JCAD, JOSD1, KCNJ8, KLHL34, KRABD4, LAMB2, LGALS1, LHFPL6, LIPA, LMO2, LURAP1L, LXN, MARCKS,
MEF2C, MEOX2, MXRA5, MYCT1, MYL5, MYLK4, NAP1L5, NDNF, NEDD4, NID1, NID2, NMRK2, NR4A3, NRBP2, NRP1, OLFML1, OSBPL7, OSTC, OXNAD1, PABPC4, PDGFD, PDZD11, PECAM1, PFKM, PKM,
PLS3, PPARGC1A, PPP1R16B, PRKAR2B, PSMB8, PTGDS, PTPRM, RASA1, RBM4B, RGS5, RIN2, RIPOR3, RP11-285J16.1, RP11-389C8.2, RRAGC, S100A4, SASH1, SCN7A, SEMA6A, SFXN3, SGPL1, SH2B3, SH3BGRL, SH3BP5, SIPA1L2,
SLC12A2, SLC22A4, SPARC, SPARCL1, STOM, SYBU, TBC1D8, TCF4, TENT5A, TJP1, TMEM138, TMEM50A, TNFSF10, TRAM1, TRIL, TRIM52, TTC14, WDR11, WSB2, XRCC1, YAP1, YWHAH, ZFPM2, ZFYVE1, ZNF304,
ZNF493, ZNF514, ZNF791, ZNF91

Gene list: MGS481 Human male biceps trained v untrained GSE28998
Study: GSE28998
